Set: BRD-K06569345_HG-5-88-01_MCF7_24_h_3.33_um
Species: Homo sapiens
Database: Harmonizome dataset LINCS L1000 CMAP Signatures of Differentially Expressed Genes for Small Molecules
Set type: small molecule perturbation
Association: gene-small molecule associations by differential expression of gene following small molecule perturbation
Measurement: gene expression by L1000 assay

Increased expression (28):
1060P11.3, AKR1C3, AMIGO2, ARHGEF4, ATP9A, BEX1, BTG1, CCND2, CCNG2, EGR1, ELF3, ERBB2, GADD45B, H2AC25, HES1, IER5, KDM3A, LCN2, LXN, NAMPT, NDRG1, PNRC1, RALGDS, RFX5, S100A12,
SRC, VEGFA, XYLT1

Decreased expression (28):
ACOT7, ANXA5, CCNE2, CXCL14, CYBA, DHCR7, DKK1, EBP, EIF5A, ENO1, FABP4, FABP7, FAH, FEN1, FKBP14, GPM6B, HOXC10, ID1, KDELR3, KMO, LAPTM4B, LTF, MLEC, ODC1, PBK,
SDC2, SRM, TUBB2A
